# CPC006 SW620 6H-bml-259-80.0

Organism: Homo sapiens
Source: Enrichr library LINCS L1000 Chem Pert
Set type: genes differentially expressed after treatment with a drug or compound
Resource: https://clue.io/

Up-regulated or higher (58):
HTR3A, RABEPK, KLHL27, ATP6V1C1, AP1S1, GPC4, ITCH, MAPKAPK2, BAIAP3, MTMR1, CXCR4, USP22, ATP6V0A1, AP1S2, BAZ2A, FLT1, PGGT1B, MIR9-1HG, ATP9A, RFX5, CDK16, PGAP6, CNMD, NUBP2, TTC23,
CDC40, RPL3, BTBD7, ZNF83, ABCA5, AP3S2, OGT, SRCAP, OR7A5, MAP3K11, EHD1, DKK3, PTMA, ATP2A2, ATP6V0E1, PTPRC, ASMT, BRCA2, AKAP9, BTK, BLVRB, CD93, BHMT2, ITGBL1, ATP2B1,
IPPK, TFPI, PIN1P1, DTNA, COX7C, PLA2G2E, LBP, HTR2C

Down-regulated or lower (67):
ABHD2, ACSBG1, ACTB, ADRA1A, ADSS2, AGL, AK2, ALDH3B1, ANAPC5, APMAP, APRT, ATXN7L1, B3GALT1, BAZ2A, BBIP1, BTN3A1, CA12, CCHCR1, CD40, CD74, CDC14B, CDC20, CDK10, CDKL5, CLEC16A,
CLN5, CMAS, COASY, COL18A1, COPS8, CRYZ, DNAH9, DSP, ENPP1, EPB41L2, ERG28, GAS2, GLP2R, GM2A, GRM4, GRN, HLA-DRA, HROB, IGHM, IL16, ITGA2B, LILRB3, MPC1, MYL9, NCOA3,
NPEPL1, NR3C1, NUP133, OXA1L, OXCT1, PKLR, PRUNE1, RALB, REEP4, RPA1, RPN1, RREB1, SOX11, TIAM1, TICAM1, TMEM230, VIPAS39
